Gene list: AA-35-QK71_1uM
Species: Homo sapiens
Database: Harmonizome dataset NIBR DRUG-seq U2OS MoA Box Gene Expression Profiles
Description: Dose=1uM, Nepicastat, Dopamine-β-hydroxylase inhibitor targeting DBH (Novartis, 9796181)
Link: https://pubchem.ncbi.nlm.nih.gov/compound/9796181
Set type: drug perturbation
Association: gene-drug perturbation associations by differential expression of gene following drug perturbation
Measurement: gene expression by RNA-seq

Increased expression (7):
- RPS13 (ribosomal protein S13)
- PHPT1 (phosphohistidine phosphatase 1)
- COX7C (cytochrome c oxidase subunit 7C)
- RHOG (ras homolog family member G)
- C19orf33 (chromosome 19 open reading frame 33)
- KDM5B (lysine demethylase 5B)
- TRIM43 (tripartite motif containing 43)
